# Baf Yields Intra-Complex Lethalities GSE108388 9

Organism: Homo sapiens
Source: Enrichr library RNAseq Automatic GEO Signatures Human
Set type: genes differentially expressed between conditions of a GEO RNA-seq study

Up-regulated or higher (250):
SEC16B, RCN3, CPE, PRAME, MANSC1, PARP12, FKBP9, BICC1, SPATA6, MEF2A, SYT17, RASGEF1A, NPAS3, CALD1, CELSR3, ADAMTS15, NKX2-1, NPTXR, PLA2G4A, FMNL3, CYP2R1, KCNQ1, CDX2, JAKMIP3, RAB27B,
HOXC11, GSTM4, RALGAPA1, PDLIM2, ZNF783, MACO1, RAB11FIP4, SLC4A2, RSPO3, FBXL16, KLHL5, SYNE3, FOXF1, OPTN, NFE2L2, ATL3, RWDD3, SNX14, TLE2, CD70, PLAAT5, MPDZ, SFXN4, TNNT1, UPRT,
TMEM263, EDA, NFKBIA, NACC2, ABL1, FLT4, PLCE1, CPVL, KCNH3, COMT, PPM1L, CACNG4, NTN3, ARFGAP3, RAB6A, MEOX1, TNRC18, LOXL1, THSD7B, PLEC, ELOVL6, NINL, YOD1, DCBLD1, EPHA4,
RNF150, C1QTNF3-AMACR, SLC5A3, FAM184A, RGS14, WWTR1, ENPP2, NACAD, PDXP, ADGRL2, RTL8A, RCAN1, BAHCC1, RPL41P2, FNDC10, RAB34, TESK2, FOXP2, CCNA1, AC004980.9, KLF7, PLCL2, REEP1, CRTC3, CCDC169,
APLP1, NGEF, PDZD4, AGPS, GGH, FAM20B, C3orf52, BCHE, PAQR3, NAT16, PTHLH, EPHA7, DUSP19, TYMP, HMX1, SFTA3, PLEKHA2, GPR19, CTSB, RTL8B, ENPP4, FGGY, ATP2B1, KREMEN1, ASRGL1,
NOVA2, DPY19L1, ARRDC2, DENND2B, PLAUR, TMUB1, TRIM6, ARID5B, RASAL2, SMAD2, ARHGAP18, NPTN, WWOX, BCO1, CTSL, RP11-746P2.3, TAFA5, L1CAM, PPP1R3B, OBSCN, TOM1L2, GPR153, SGCE, ENOX2, PNMA6A,
DUSP16, RBP1, CPT1C, GCLC, CADPS, MCC, LRRC4B, KLF11, ITGA6, SUSD5, SLC25A27, MYH9, ATP1B2, SLC36A4, NELL2, HOXC13, MSRB3, PLXND1, ADAM23, IL1RAPL1, HOXD8, DPY19L1P1, KIF13B, BMP7, RAB36,
KCTD8, TLCD4, ALX4, RAB31, CCDC33, CFAP20DC, PPP2R5D, TEX264, SLC4A8, LMO1, IGF2, LITAF, RP11-32B5.1, TCF15, RADX, PPP2R2B, HIPK3, CACNG7, PTPN3, PTPRJ, PMS2P10, SYTL4, FAM217B, LRP12, ARPC5,
LGALS1, EYA1, DEPTOR, ACBD7, HLA-C, STAC, CELSR1, AMFR, SCML1, SLC12A6, CFD, PLA2G3, TMEM150C, EPHA10, SLC35F2, PITX2, TTC9, SLC44A5, TLN1, HOXD13, SMARCA2, PSME1, BASP1, TJP2, GCA,
DMRTA2, PBX4, RTN4RL1, EYA4, TANC2, GPC3, GPM6A, TMOD1, ISG15, PLK5, ABR, TIMP3, PIK3CD, CGNL1, RCOR1, LAMC3, C13orf42, HELZ2, JAK1, STOX1, STRA6, PPM1H, KATNAL1, RAD50, KCNS3

Down-regulated or lower (250):
LPL, DACH1, UNC119B, LAMA2, CYYR1, HES6, RAC2, PCDHAC2, SLC19A3, GRIA2, ARK2C, TMEM200A, GJB6, TMTC1, CDA, ZNF747, MYOM1, ARHGEF28, BDH2, FUT9, LRRN1, PTPRE, BCAR3, RGS20, KRT18,
PSAT1, DLL1, CRIPTO, ZIC3, ABAT, GPT2, ZNF214, DPP4, GDF3, COL11A1, UCP2, SYT6, PRRX1, CSMD1, ZNF404, FAM174B, CCDC80, KCNK6, SDK1, SLC1A6, AC091493.1, KRT8, SYT11, NRP1, NR2F6,
SHMT2, PDE2A, BHLHE22, TMEM132E, CLEC2B, NAP1L2, RDH13, EFEMP1, PPM1J, ERCC2, FKBP11, XBP1, WARS1, ANGPTL2, PCSK5, SULF1, PPP1R11, KCNK2, GLT8D2, MLF1, ARHGAP6, DYNLL2, IRAK3, PNP, ATP8A2,
COL26A1, PCDHB5, MFAP2, FRMD4B, MGAT4C, SOSTDC1, ZNF730, CYP26A1, FABP5, GRHL1, ATF4, GYS1, TCEAL8, ARID3B, PGM5, DDR2, BABAM1, COL5A2, UNC79, DAZL, SLIT3, ASGR1, TMEM47, TSPAN18, NTN1,
SHISA2, ANK1, PRRG4, ZNF804A, IRF8, EFHD2, GSTM3, HMGN5, HHEX, DCAF12L2, ALS2CL, PCDHB3, POF1B, ACADL, LAMA3, DTX1, HACD4, UROD, CRABP2, MYBPC1, LIN28A, MMP25, U2SURP, PXDN, TOX,
OCIAD2, MAGI2, FABP5P7, REXO4, PHLDB2, ADGRG6, NUCLEOLIN, IFI16, AARSD1, TRIM44, KCNH5, KIF5A, HMGN2, GDAP1, IGSF10, EMG1, GASK1A, IGDCC3, GSAP, PPP1R14C, PLPPR5, NMNAT2, CDK14, CYBRD1, RRP1B,
P2RX5, LARS2, LPAR3, FNDC5, EPCAM, SMS, CHMP4C, CYB5D1, IAH1, CDC42EP4, STMN3, RAMP2, ZNF788P, ADORA1, CHN2, PDZRN3, PROM1, PCDH7, ADRA1A, FAM120AOS, EN1, MMP2, ACTL8, ZNF544, SH3GL3,
DMRT3, WDR86, GPM6B, HAPLN4, HOXC9, ARHGAP4, GRIK2, VCAN, RP4-706A16.3, RRM2, ERBB2, GREB1, UBE2E3, GPC4, NUDC, PAX6, CGREF1, BNC1, CDC25A, FES, TSPAN11, ZNF589, MID2, IDO1, KY,
PRKAR1B, GATA3, NOAZFP, ANKLE1, NPY1R, MAB21L1, VSTM2L, KCNK1, PYCARD, SYK, NRXN1, STAT6, DBNL, SYN3, POSTN, GOT2, ADGRL3, LMO4, SETBP1, FOLH1, MAN1A1, ARHGEF5, ANPEP, DPYSL5, SIGMAR1,
TLR2, SMPDL3B, THBS2, BRSK2, DOC2B, ERRFI1, PRTG, PPP1R3G, ZNF385D, CRIPTO3, TRO, CCND2, ZNF22, NRIP1, KIAA1549L, TXLNB, ALDH1A2, HTR7, LIN7A, PCK2, MARCKS, ARHGEF34P, ELL2, MOBP, SEMA3A

Study: GSE108388
